# Everolimus_NCI-H596

Organism: Homo sapiens
Source: Harmonizome dataset Tahoe Therapeutics Tahoe 100M Perturbation Atlas
Set type: drug perturbation
Association: gene-drug perturbation associations by differential expression of gene following drug perturbation
Measurement: gene expression by RNA-seq

Everolimus perturbation in NCI-H596 cell line (Tahoe Therapeutics)

Increased expression (100):
HSP90B1, CD44, PKM, ITPR2, RPS12, HSP90AA1, RAD51B, SPAG9, MYO10, PTEN, ITGA2, CTNNA1, DOCK5, USP34, RPS8, RPS6, HSPD1, MT2A, GBE1, FBXO11, EGFR, HMGA2, DGKD, DENND1A, ZSWIM6,
PDIA3, ASPH, TPM4, RPL19, GOLGB1, ENO1, APLP2, ZFAND3, GFPT1, SMAD3, SQSTM1, STC1, HERC4, PRRC2C, SLTM, COL6A3, EPS8, EXT1, ANXA2, LDHA, FRMD5, CDCP1, RPL26, HLA-B, ERRFI1,
MMAB, MON2, NAP1L1, ERBIN, INHBA, CLTC, MKI67, KRT8, RPL37A, KCNMA1, CYP3A5, SIPA1L3, CTNND1, HSPA8, IARS1, PGK1, RPS5, RPL23, RPS2, ZBTB20, GPRC5A, RPS3, LPP, ZC3HAV1, RPS6KA3,
IGF2BP2, PTPRJ, CTBP2, LRRFIP1, BRD2, DYNC1H1, HIVEP2, MAP4K4, LAMA4, DNAJC5, FAF1, ABL2, MKLN1, PITPNC1, ALCAM, N4BP2L2, RBMS3, AKAP13, SERPINE1, RPL9, JARID2, TPI1, EZR, HUWE1, PLOD2

Decreased expression (100):
NKD1 UBR5 VIM EFNA5 IFIT2 LRP1B PLCB1 ERO1A PJA2 RBPJ ZMYND8 GMDS TCF7L2 AKT3 VMP1 MAML3 STK24 RAB6A RORA JMJD1C GRIK1 MATR3 RNF145 CDH11 MDGA2
POTEF FMN1 BMPR2 PARD3 EEF2 KMT2E NPAS2 ADARB2 DIAPH2 EIF4A1 PTPN12 PPP6R3 PRKCA NPEPPS ADAM10 LUC7L3 RERE LMNA DSCAM YWHAB CHD9 CHCHD2 ROBO1 IRF2BP2 PUM2
RPS23 DDX1 ADAM9 RTN4 ETNK1 RBM39 AKAP12 ZNF292 YBX3 KHDRBS1 FUS FTL SENP6 HNRNPH1 CALR DNAJC3 DYRK1A FBXW7 RLF KAT6B SPATA13 LRPPRC FOXJ3 PDE10A WASF2
CALM2 SNTB1 RPLP2 POLR2A TXNRD1 FLNB PPP1R10 CDH13 PDS5B DYNC2I1 BRIP1 NR3C1 ITGB1 MED13L HSPA5 RPLP1 RPL4 AHNAK AFF4 HELZ MAML2 COL1A1 CANX SNX9 VCL
